Organism: Homo sapiens
Source: Harmonizome dataset Carcinogenome Chemical Perturbation Carcinogenicity Signatures
Set type: small molecule perturbation
Association: gene-small molecule perturbation associations by differential expression of gene following small molecule perturbation
Measurement: gene expression by L1000 assay

Increased expression (24):
ADRB2, NUDT9, CARMIL1, ADGRE5, PEX11A, SQOR, GSTZ1, MYLK, CLPX, TIAM1, NOTCH1, PPARG, STIMATE, CHN1, PIP4K2B, PAF1, ATP11B, STAP2, HYOU1, IKBKE, IKZF1, CWC25, CYCS, DNAJB2

Decreased expression (22):
- IARS2 (isoleucyl-tRNA synthetase 2, mitochondrial)
- DERA (deoxyribose-phosphate aldolase)
- FBXL12 (F-box and leucine rich repeat protein 12)
- NR2F6 (nuclear receptor subfamily 2 group F member 6)
- TLE1 (TLE family member 1, transcriptional corepressor)
- MRPL12 (mitochondrial ribosomal protein L12)
- LDHD (lactate dehydrogenase D)
- UGDH (UDP-glucose 6-dehydrogenase)
- DHRS7 (dehydrogenase/reductase 7)
- GNAS (GNAS complex locus)
- SOX17 (SRY-box transcription factor 17)
- CDC25B (cell division cycle 25B)
- ZNF586 (zinc finger protein 586)
- SSBP2 (single stranded DNA binding protein 2)
- TIMM9 (translocase of inner mitochondrial membrane 9)
- CCNB2 (cyclin B2)
- TRIB3 (tribbles pseudokinase 3)
- HAT1 (histone acetyltransferase 1)
- EIF5 (eukaryotic translation initiation factor 5)
- FIS1 (fission, mitochondrial 1)
- TES (testin LIM domain protein)
- PLEKHO1 (pleckstrin homology domain containing O1)

Gene list: CRCGN012_HEPG2_24H:F08
DMSO perturbation at 24 h in HEPG2 (Carcinogenome)
